Organism: Homo sapiens
Source: Enrichr library LINCS L1000 Chem Pert
Set type: genes differentially expressed after treatment with a drug or compound
Resource: https://clue.io/

Up-regulated or higher (102):
- NEU2 (neuraminidase 2)
- KLHL26 (kelch like family member 26)
- QKI (QKI, KH domain containing RNA binding)
- NR0B2 (nuclear receptor subfamily 0 group B member 2)
- MRM1 (mitochondrial rRNA methyltransferase 1)
- PGAM1 (phosphoglycerate mutase 1)
- HUS1 (HUS1 checkpoint clamp component)
- CEP68 (centrosomal protein 68)
- CTNNA1 (catenin alpha 1)
- ARHGEF18 (Rho/Rac guanine nucleotide exchange factor 18)
- HUNK (hormonally up-regulated Neu-associated kinase)
- ATP6V0A1 (ATPase H+ transporting V0 subunit a1)
- AGPAT1 (1-acylglycerol-3-phosphate O-acyltransferase 1)
- ABI2 (abl interactor 2)
- FERMT2 (FERM domain containing kindlin 2)
- MFSD1 (major facilitator superfamily domain containing 1)
- DLEC1 (DLEC1 cilia and flagella associated protein)
- CYP1A2 (cytochrome P450 family 1 subfamily A member 2)
- GPD2 (glycerol-3-phosphate dehydrogenase 2)
- GSTZ1 (glutathione S-transferase zeta 1)
- ATXN10 (ataxin 10)
- BACE2 (beta-secretase 2)
- STMN1 (stathmin 1)
- MLEC (malectin)
- EN1 (engrailed homeobox 1)
- MICALL1 (MICAL like 1)
- RARB (retinoic acid receptor beta)
- DPT (dermatopontin)
- CORO1A (coronin 1A)
- CDC40 (cell division cycle 40)
- BMP10 (bone morphogenetic protein 10)
- CLEC11A (C-type lectin domain containing 11A)
- CAPG (capping actin protein, gelsolin like)
- DYNLT3 (dynein light chain Tctex-type 3)
- CAPRIN1 (cell cycle associated protein 1)
- ENDOU (endonuclease, poly(U) specific)
- ZNF646 (zinc finger protein 646)
- ITGA4 (integrin subunit alpha 4)
- DOCK6 (dedicator of cytokinesis 6)
- ADAR (adenosine deaminase RNA specific)
- CLU (clusterin)
- CSGALNACT2 (chondroitin sulfate N-acetylgalactosaminyltransferase 2)
- PRAF2 (PRA1 domain family member 2)
- PKP3 (plakophilin 3)
- COPS8 (COP9 signalosome subunit 8)
- ULK2 (unc-51 like autophagy activating kinase 2)
- FRZB (frizzled related protein)
- INPP1 (inositol polyphosphate-1-phosphatase)
- MTMR1 (myotubularin related protein 1)
- DDX28 (DEAD-box helicase 28)
- HTR5A (5-hydroxytryptamine receptor 5A)
- ZNF586 (zinc finger protein 586)
- IGF1R (insulin like growth factor 1 receptor)
- CYP4A11 (cytochrome P450 family 4 subfamily A member 11)
- BAG4 (BAG cochaperone 4)
- CYP51A1 (cytochrome P450 family 51 subfamily A member 1)
- ARHGAP11A (Rho GTPase activating protein 11A)
- ARID4B (AT-rich interaction domain 4B)
- APOOL (apolipoprotein O like)
- FSHB (follicle stimulating hormone subunit beta)
- C1orf35 (chromosome 1 open reading frame 35)
- TCERG1 (transcription elongation regulator 1)
- RPL18 (ribosomal protein L18)
- ALG8 (ALG8 alpha-1,3-glucosyltransferase)
- BBIP1 (BBSome interacting protein 1)
- MIA2 (MIA SH3 domain ER export factor 2)
- THAP9 (THAP domain containing 9)
- RTN3 (reticulon 3)
- MARS1 (methionyl-tRNA synthetase 1)
- CTSE (cathepsin E)
- SIRT3 (sirtuin 3)
- NSUN6 (NOP2/Sun RNA methyltransferase 6)
- NR2F6 (nuclear receptor subfamily 2 group F member 6)
- CREBBP (CREB binding lysine acetyltransferase)
- UBR7 (ubiquitin protein ligase E3 component n-recognin 7)
- PEA15 (proliferation and apoptosis adaptor protein 15)
- AGRN (agrin)
- AOC2 (amine oxidase copper containing 2)
- CHD8 (chromodomain helicase DNA binding protein 8)
- AKAP13 (A-kinase anchoring protein 13)
- ETF1 (eukaryotic translation termination factor 1)
- ALOX5AP (arachidonate 5-lipoxygenase activating protein)
- MRPS16 (mitochondrial ribosomal protein S16)
- EMG1 (EMG1 N1-specific pseudouridine methyltransferase)
- CLCN7 (Cl-/H+ antiporter 7)
- NR0B1 (nuclear receptor subfamily 0 group B member 1)
- ATP2B1 (ATPase plasma membrane Ca2+ transporting 1)
- CPN2 (carboxypeptidase N subunit 2)
- GCLC (glutamate-cysteine ligase catalytic subunit)
- IL22RA1 (interleukin 22 receptor subunit alpha 1)
- ALDH3A2 (aldehyde dehydrogenase 3 family member A2)
- SLC5A6 (solute carrier family 5 member 6)
- APBA1 (amyloid beta precursor protein binding family A member 1)
- EPOR (erythropoietin receptor)
- GPR137 (G protein-coupled receptor 137)
- FAM182B (family with sequence similarity 182 member B)
- CLDN15 (claudin 15)
- COPS7B (COP9 signalosome subunit 7B)
- ENSA (endosulfine alpha)
- ARIH1 (ariadne RBR E3 ubiquitin protein ligase 1)
- EDEM1 (ER degradation enhancing alpha-mannosidase like protein 1)
- CCL18 (C-C motif chemokine ligand 18)

Down-regulated or lower (45):
AAK1, ABCD3, AK2, ALDOA, APEH, ARHGAP25, ARMC9, ASGR1, ATP6V1C1, B3GALT1, BAZ2A, BMP6, BMP8A, C1orf56, CASP10, CAT, CCDC81, CCDC92, CD53, CDHR1, CELA2B, CEP104, CLEC1B, CLN5, DDX60,
DNTTIP2, EIF4B, EPB41L1, ERLIN1, FAT1, GABRA4, GAS2, GNA11, GOLGB1, H3C11, IARS2, NALF2, NMT1, SHB, SLC27A3, SMYD3, STAMBP, STX1A, TUBB6, USP14

Gene set: CPC019 A549 24H-BRD-K86027709-10.0
